# Paf1 Oncogenesis Phf5A Ddx3 GSE144370 1

Organism: Homo sapiens
Source: Enrichr library RNAseq Automatic GEO Signatures Human
Set type: genes differentially expressed between conditions of a GEO RNA-seq study

Up-regulated or higher (250):
ABCC4, ABCF2, AC240274.1, ADAMTS16, AIDA, ANKLE2, ANKRD1, ANTXR1, ANXA5, AP1S2, APLN, ARL4C, ARSJ, B3GALNT1, B3GLCT, BAG2, BCAP29, BCCIP, BMP2K, BMPER, BNC2, BRIP1, BYSL, C1QBP, CALD1,
CALU, CAP2, CAVIN1, CBX1, CCDC71L, CCDC88A, CCN1, CD274, CDC42EP3, CDCA2, CDH2, CDK6, CDV3, CEP170, CERS2, CFL2, CHML, CHN1, CHORDC1, CIP2A, CMTM7, COL13A1, COL6A1, COL6A2, CRIM1,
CUL4A, DCLK1, DDX21, DDX46, DENND5B, DHX29, DKK1, DLX1, DOCK10, DPF3, DPYSL3, DSEL, EIF5, EMC1, ENOX1, ENPP1, ESF1, ETS1, EVI2B, EXT1, EZH2, FABP5P7, FERMT2, FGF14, FILIP1L,
FLNA, FOXD1, FOXE1, FOXF1, FOXF2, FST, FUNDC2, GALNT6, GAS2L1, GAS6, GFPT2, GLCE, GLIPR1, GOLIM4, GPRC5B, GPX3, GRSF1, GXYLT1, GYS2, HMGB1, HSP90AA1, HSP90AA6P, HSPD1, HYCC1, HYI,
IFT57, IGFN1, IKBIP, IL6ST, IL7R, INSYN2B, IRF8, ITGB8, ITPR1, JCAD, KHSRP, KIRREL1, KTN1, LAMB1, LAMC2, LIFR, LPXN, LRRC58, LRRC59, LRRC8C, LYAR, LYPD1, LZTS1, MAGOH, MAP1B,
MAP3K14, MB21D2, MCMBP, MECOM, MFHAS1, MFSD12, MGAT5, MGAT5B, MRPL3, MSANTD3, MSRB3, MT2A, MTCL1, MYBL1, MYLK, MYO1B, NAA15, NAV1, NCEH1, NECTIN3, NES, NEXN, NFIX, NHS, NLRC5,
NOC3L, NOG, NOP58, NPM1, NRCAM, NSMAF, NSUN2, NT5DC2, NT5E, NUAK1, OBI1, P3H2, PALLD, PALM2AKAP2, PALS2, PAPPA, PAPSS2, PCNX4, PDCD5, PEA15, PFAS, PID1, PITRM1, PLEKHO1, PLOD1,
PLOD3, PLS3, PNPT1, POLR1F, PPIF, PRDX4, PRSS23, PTX3, PYURF, RAN, RASSF8, RBM28, RGS4, RHOBTB3, RIOX2, RNF182, RPS27L, RTN1, SACS, SCG2, SEH1L, SEMA3C, SERPINH1, SGO2, SH2D5,
SLC17A9, SLC25A32, SLC29A1, SLC39A8, SLC7A2, SLCO2A1, SMS, SNAI2, SNRPB2, SNRPD1, SORBS3, SPARC, SPHK1, SPRY2, SSR3, STX2, SUSD5, SUV39H2, SVIL, SYNM, TACC1, TBC1D3K, TEAD4, THBS1, TMEM131L,
TMX1, TNIK, TNS1, TNS3, TP53BP2, TPM1, TPM2, TPM3, TRAM2, TRDMT1, TRPS1, TSPAN5, TXNDC5, UAP1, UBASH3B, USP14, UTP20, VGLL3, VIM, WDR43, YKT6, ZBTB18, ZEB1, ZNHIT6, ZPR1

Down-regulated or lower (250):
ABAT, ABCA3, ABCA7, ABCG1, ABO, AC234582.1, ADA, ADCY6, ADD3, ALDH3B1, ALDH3B2, ANK3, ANO8, ARAP1, ARHGAP5, ARRB1, ARRDC1, ARRDC4, ASIC1, ASS1, ATP2B4, B3GALT4, B3GNT7, B4GALNT3, BAG1,
BAIAP3, BBLN, BICDL1, BICDL2, BSPRY, C1RL, C3, CALB1, CALB2, CALCOCO1, CAPG, CAPS, CCDC187, CCDC191, CCDC88B, CDA, CDK18, CEL, CELSR2, CFAP46, CHMP2A, CHST6, CLCA4, CLDN3, CLDN4,
CLDN7, CLIC5, CLSTN3, COX6B2, CPHL1P, CSF2RA, CTD-3074O7.11, CTSD, CXCL16, CYB5A, CYP24A1, CYP4F3, D2HGDH, DAPK1, DBNDD1, DEGS2, DENND11, DGAT1, DGKA, DHRS1, DHRS9, DLG3, EEF1A2, EFCAB11, EFNB1,
EGLN3, EHBP1L1, EHF, ELMO3, ENO2, ENPP4, EPB41L4A, EPS8L1, ERBB3, F5, FBLN1, FGF11, FGFR3, FNDC11, FOLR1, FOS, FOXJ1, FUT2, FUT3, FXYD3, FYCO1, GCNT3, GLUL, GRAMD4, GRID1,
H2AJ, H4C14, HID1, HLA-DQB1, HSH2D, ICA1, IKZF2, IL20RA, IQSEC1, IRF5, KDM1A, KIAA0040, KIF13B, KLHDC2, KLK11, KLK8, KNDC1, KRT16, KRT16P2, KRT4, LCN2, LGALS8, LIPH, LLGL2, LMO7,
LRG1, LRP10, LYNX1, LYPD2, MAL2, MAPK3, MARVELD3, METTL25B, MLLT6, MMP15, MMP28, MR1, MTHFR, MUC13, MUC20, MUC5B, MYH14, MYO5B, MYORG, MYRF, NCCRP1, NMNAT2, NOTCH3, NOXA1, NUP210,
NYNRIN, OAS1, OCLN, ORAI3, PDLIM1, PI3, PJA1, PLAT, PLEKHG6, PLXND1, PPP1R12B, PRDX5, PRRT1, PRSS8, PSCA, PSKH1, PTAFR, PTPN6, PTPRU, RAB11FIP1, RAB11FIP4, RAB15, RAB25, RAB26, RALGAPA2,
RALGDS, RAPGEFL1, RASA4, RASAL1, RASSF5, REEP6, RGL3, RGS3, RIPK3, RMI2, RP11-347C12.3, RSPH3, S100A14, S100A9, SAMD12, SCNN1A, SERPINB13, SH3BGRL2, SH3PXD2B, SLC25A23, SLC26A9, SLC39A11, SLC44A4, SLC45A4, SLC48A1,
SLC4A11, SLC6A14, SLC7A4, SORT1, SPAG4, SPDEF, SPIRE2, SPNS2, SPTLC2, SSH3, ST6GALNAC2, STARD10, STEAP4, SYNGR1, SYT17, TACSTD2, TANC1, TC2N, TCEA3, TINCR, TJP3, TK2, TLCD2, TLE2, TLE6,
TLR3, TMEM169, TMEM221, TMEM59, TNFAIP2, TNXB, TRIB2, TRIM29, TRPV4, TTC22, TTC39A, TTC9, TXNIP, UNC5B, USH1G, VGLL1, VILL, VSIG10L, WDTC1, WFDC2, YPEL3, ZBTB7B, ZNF219, ZNF385A, ZNF704

Study: GSE144370
